Screen: ERAD-L genes in K-562
Species: Homo sapiens
Database: BioGRID ORCS
Description: the authors used a GFP-RTA-E177Q tagged reporter to screen for genes whose loss caused an increase in GFP levels, indicating ERAD was disrupted
Cells: K-562 (Chronic Myeloid Leukemia Cell Line)
Setup: Timecourse, 20 Hours
Phenotype: protein/peptide accumulation
Library: Bassik Human CRISPR Knockout Library (CRISPRn, knockout, Cas9)
Format: Pool, phenotype screen
Genes scored: 20502
Analysis: CasTLE
Study: Leto DE (2019), PMID 30581143

Hits (565):
UBE2J1 SYVN1 UBE2G2 FAF2 AUP1 DERL2 SEL1L SOD1 DHPS UFC1 CMTR1 UBA5 INTS3 UFL1 UFSP2 CTD-3222D19.2 DOHH HYPK INIP DBR1 BRD4 DDX59 HERPUD2 SKIC8 DDRGK1
INTS11 VCP NCBP1 NELFCD ODR4 CCNQ NELFB USP14 ZRSR2 XRN1 SIRT6 SNRNP25 NXT1 WDR82 DIS3 ZCRB1 SNRNP70 DAZAP1 CNOT9 DHX35 PSMD4 PRKCSH CTR9 LSM3 KDSR
TOE1 CMIP NPLOC4 ICE1 NCBP2 GNB1 LSM12 ARMC7 DDX5 AMD1 SDHA PAICS ICE2 TSC1 PDCD7 INTS9 TSEN54 CCDC124 USE1 UBE2M TMEM38A PSMC6 CENATAC SUGP2 PCGF1
COPS4 SSBP4 PCYT1A HSD17B10 EAF1 OAZ1 IL12RB1 IGLV5-37 DPAGT1 NADK2 RBM10 ZMAT5 NAE1 PSMD13 PGP PPP4C SMS SETDB1 IGLV3-10 HDGFL2 NELFA CTD-2278I10.6 ALDH18A1 ACACA RTCB
ATXN2L TSSK6 ALG1 AC002472.13 ABHD8 USP9X NEMF IWS1 GEMIN2 UFM1 INTS4 BAP1 TSC2 TMEM59L MAST3 ISYNA1 G3BP1 SNRNP35 RSPH14 DDI2 MRPS2 SRSF6 TMEM41B MRPL37 ATF7IP
ANO8 AC010646.3 CDK5 EAPP NIBAN3 CSNK1A1L BUB3 NCAN TRMT10C IGLJ3 SAMD1 MAT2A JAK3 REXO1 KCNN1 METAP1 PIK3R2 AFF1 DDX17 TMEM131 BOD1L1 HACD2 C19orf44 BST2 NGLY1
PAF1 IFI30 BORCS8 DDA1 MRPL53 PAXBP1 LSM4 CARM1 MRPL39 B3GNT3 MAP1S ANKLE1 DMAC2 ALG10 PHF5A RNMT CCNC CDK5RAP3 PTCD3 SUPV3L1 LSM5 PDX1 TRBV20OR9-2 GFM2 SDHB
COPS8 YBEY RUMY3 HSPA13 LRRC25 SLC35E1 SNRPB2 YARS2 COASY TUFM ACLY TBXA2R SMYD5 NRBP1 AC025278.1 USPL1 PPRC1 RAB3A ZNF492 GTPBP8 TMEM161A SDHAF2 MFN2 INSL3 LSM2
ALG2 KHSRP MYO9B BTBD2 OR7D4 WDR77 SLC39A3 LSM6 TXNL4B YTHDF2 PPP4R3A GTPBP6 DENR MVB12A YDJC ELL ALKBH6 NELFE OR10H4 NR2C2AP DEPDC5 MBD3L3 METTL17 MATK CRLF1
NPRL2 PSMD12 SARS2 CELF5 RBM18 WDR25 PDE4C SPCS1 PCBP2 MTR DPY30 PRKAA1 OR10H2 ZFR2 EIF2S2 MED13 FLVCR1 MYLIP MRPS25 UBA2 NHLRC2 NARS2 EBI3 EIF2AK3 TRMT1
MIR3654 ATMIN MFAP1 HSPA8 WRAP53 ZNF207 STK11 NWD1 MRPS26 GMPPB PPA2 MED13L MRPL11 SFXN1 OS9 NDUFB5 CRLS1 AASDHPPT OR10H5 ARRDC2 USHBP1 OR10H3 TLE6 MRPS12 SMAD9
MRPS34 ACAD9 LPAR2 ZNF738 RXFP2 KCTD5 KLF2 FUT6 ZAR1L ATIC LAMTOR2 TIMMDC1 COPS5 ZNF77 EIF2AK1 PBX4 PRPF8 NFIC ATP2B1 SLC7A6 FH WDR83 MRPL18 BORCS8-MEF2B SLC25A26
HAPLN4 TKT SIN3B ZNF555 SPCS3 CDC73 NDUFS5 HARS2 MRPL15 TTC14 SIN3A NOA1 MRPS27 ELP5 C19orf67 GEMIN6 DDX28 IGLV1-40 NDUFV1 GIGYF2 SHD OR4F17 GCLC MARCHF6 PPP1R8
PLIN3 MRPS33 METTL3 PSMD6 NDUFB4 MMACHC METTL16 LSM1 EIF5AL1 ZNF43 ZGLP1 SNRNP200 TEX26 GTF2F1 SHMT2 ATP2A2 TLE2 CYP4F11 NXF1 MRPL2 ZNF554 CTD-2207O23.12 TFAM IGLV3-12 C19orf53
TSPAN16 POLR2H IGLV11-55 OR10H1 HNRNPA2B1 SPTY2D1 IKZF1 MAB21L1 DCP2 MRPL57 IGLV8-61 HSCB KEAP1 GFM1 THOP1 CERS1 ELOA PRMT5 PLPP2 CTC-429P9.4 ROMO1 ONECUT3 KLHDC2 AC002985.3 GLMN
ARID2 ZNF627 TIPRL ENO1 CTD-2369P2.12 TFB1M S1PR4 MRPL44 IQCN SDF2L1 EIF5A SLC27A1 HSPH1 AKAP8 PRDX2 SLC25A32 SERTM1 UNC13A ZNHIT2 ZNF254 NPRL3 CNBP SNUPN OLFM2 NXNL1
GNG7 DNM1L DCAF15 NDUFA1 ZNF561-AS1 AAR2 TOMM70 GMIP ZMYND8 PUF60 MRPS35 THAP12 PIP5K1C RFT1 RARS1 PSMC5 ZNF429 S1PR2 RPIA CYP4F12 ATP5F1A PI4KA MAPK1 ARMC5 RBM33
COLGALT1 OCEL1 TOB2 TRIR GTPBP10 MFSD12 ICAM3 CS MRPS16 ICAM1 ARID4B UBE3D ADGRE3 CARS2 NUDT5 SF3B6 TEF RFXANK IGLV1-44 UBE4B IGLV5-52 ZFX IGLV3-19 MRPL38 MBD3L4
TMPRSS9 IGLC7 DPF2 MRPS23 MRPS11 CTD-2192J16.20 SETD1A COPS3 PTPA ADSS2 USP5 IGLV4-3 CIB3 IGLV5-45 ZNF20 PGPEP1 ZNF358 SUDS3 PRPF38B MRPL21 NRTN SS18 PSMG4 PARS2 CDK16
IPPK DCLK1 ATP13A1 YPEL1 NDUFS2 UQCR11 PSMA5 PARP16 HCN2 PLVAP OR7G3 GNA11 CDK1 ARMC6 FASN AC027307.3 IGLV3-22 TRIAP1 HSD11B1L CPAMD8 MYO1F IGLV4-69 RBM25 RPE MED15
JUND HSH2D RPUSD4 MCHR1 ZBTB1 LUC7L3 GEMIN4 DNLZ CILP2 UNC50 MRM2 RAMAC SLC5A3 RNPC3 OR7C2 NT5DC2 MRPL17 DIRAS1 TRPC4 GEMIN8 UFD1 RANBP1 CUL3 NONO ANGPTL8
MRPL51 FLT3 CAPZB SDHC MTFMT INTS2 CRKL ERH TM6SF2 FRY COMP SRP54 GALP PLEKHJ1 DLG4 NDRG3 CCNA1 PGM3 METTL14 GGT2P MAP4K5 HUWE1 ATP5F1C MACO1 GDF1
ZNF66 PSMD14 DNAJB1 BCLAF1 VKORC1L1 SERPIND1 DAPK3 AARS2 POLR2C NR2F2 GADD45B CSNK1G2 KDM4B HM13 MRPL41
